Organism: Homo sapiens
Source: Harmonizome dataset NIBR DRUG-seq U2OS MoA Box Gene Expression Profiles
Set type: drug perturbation
Association: gene-drug perturbation associations by differential expression of gene following drug perturbation
Measurement: gene expression by RNA-seq

Increased expression (8):
- RRM2 (ribonucleotide reductase regulatory subunit M2)
- LSM7 (LSM7 homolog, U6 small nuclear RNA and mRNA degradation associated)
- FTH1 (ferritin heavy chain 1)
- STOML2 (stomatin like 2)
- RPS18 (ribosomal protein S18)
- WDR13 (WD repeat domain 13)
- MT1X (metallothionein 1X)
- CUTA (cutA divalent cation tolerance homolog)

Decreased expression (3):
RPS11 GAPDH RPL23

Gene list: BA-98-JJ31_10uM
Dose=10uM, Quinine (Novartis, 3034034)
Link: https://pubchem.ncbi.nlm.nih.gov/compound/3034034
